Stress Reactivity Ca3 Adulthood GSE131972 2
Mus musculus, Enrichr library RNAseq Automatic GEO Signatures Mouse

Study: GSE131972
Set type: genes differentially expressed between conditions of a GEO RNA-seq study

Up-regulated or higher (250):
3830408C21Rik, 4933406P04Rik, 9330132A10Rik, 9430025C20Rik, Abcb1b, AC087559.2, AC152063.15, Adam8, AI593442, Alms1-ps2, Ap1s3, Apc, Apol7b, Arhgap26, Artn, B3gat2, Bach2, BC003331, BC030336, Bmpr1a, Bmpr2, Brca2, Brd10, Brwd1, Btc,
C1galt1, Cabyr, Cacng2, Ccl27al, Cd44, Cd46, Cdk3, Celf4, Cenph, Cep85, Chchd3, Chd9, Chml, Chrna1, Chsy1, Clcn1, Clec2d, Cmah, Cnbd2, Cnep1r1, CR974586.1, Csgalnact2, Csnk1g2, Ctla2a, Cxcl5,
Cyp2u1, D7Ertd443e, Dnah10, Dpysl2, Dzip1, E030030I06Rik, Egfr, Elk4, Epb41l3, Esf1, Fgfr1op2, Flt1, Fmn2, Fndc8, Fut9, Gins2, Gm10118, Gm10401, Gm11847, Gm11879, Gm11953, Gm13002, Gm13237, Gm13394, Gm14914,
Gm15379, Gm15772, GM17732, Gm2163, Gm2244, Gm28035, Gm2956, Gm3650, Gm37313, Gm3755, Gm4217, Gm43540, Gm43941, Gm5093, Gm7336, GM9747, Gm9797, Gxylt2, H2-Q7, Hacd1, Hmbox1, Hnrnpa2b1, Homer2, Hycc2, Ids,
Idua, Igf2bp3, Iglon5, Il3ra, Ino80d, Insig1, Itgbl1, Itpr3, Elk1, Kcnq3, Kdm7a, Kif5a, Kifc2, Kirrel1, Klhl15, Kmt2d, Lenep, Lgals4, Lime1, Sap25, Lrp6, Lrrc40, Lrrc55, Lrrd1, Mal2,
Map7, Mecp2, Mfap3l, Mical2, Miga1, Mllt6, Mmp28, Mpp4, Mybl2, Nbeal1, Nemp2, Nexn, Nol3, Nop53, Notch1, Nox4, Nr1i3, Ntm, Nucleolin, Nus1, Ogfrl1, Olfm1, Or10ad1c, Or2y7, Ormdl2,
Mia, Panx2, Pcdha4, Pcmtd1, Phip, Phtf2, Pigh, Pigm, Pla2g4b, Plppr5, Pnpla1, Poglut2, Poglut3, Ppp1r18, Prdm9, Psg16, Psg29, Psip1, Ptpn4, Purb, Pwwp4b, Rapgef4, Rbm12b1, Rbmx, Rdh9,
Rfng, Rgma, Rnf223, Rnf24, RP24-323I19.1, Rps3a3, Rrbp1, Rreb1, Rsbn1, Rsf1, Rslcan18, Ryk, Sart1, Serbp1, Sfn, Sfpq, Sh2d1a, Slbp, Slc15a2, Slc16a6, Slc22a15, Slc24a5, Slc2a10, Slc2a4rg-ps, Slc35d1,
Slc48a1, Snhg11, Snn, Snrpa, Snx13, Spast, Spata4, Srrm3, Srsf10, Ssb, St7, Stard4, Syt15, Tacc1, Taf15, Taok1, Tcof1, Tfpi, Tmc4, Tmeff1, Tmem140, Tmem170b, Tmem47, Tmprss11b, Tnc,
Tnfrsf13c, Tnfrsf25, Trabd2b, Tram1, Triml1, Trpm4, Tshb, Tspan11, Ttbk2, Ttyh1, Ubb, Ubc, Vopp1, Wnt2b, Xpnpep2, Zbtb44, Zbtb6, Zdbf2, Zdhhc2, Zdhhc20, Zdhhc21, Zdhhc3, Zfp692, Zfp708, Znrf2

Down-regulated or lower (250):
1700067K01Rik, 2610005L07Rik, 4930470P17Rik, A930035D04Rik, Abca8a, Abtb2, Abtb3, Acot1, Acot3, Acot4, Adamts4, Adat2, Adora2b, Aff2, Ak7, Amotl1, Amz1, Ankfn1, Ankrd2, Anxa5, Apba2, Hap1, Arhgap36, Arhgdib, Arsg,
Atp4a, Atp6-ps, AW551984, Axin2, Bop1, Bpifb1, Brf1, C530025M09Rik, Cacna2d2, Capza1-ps1, Casp4, Ccdc170, Cemip, Cfap20, Chaf1a, Chrnb3, Ckm, Cldn11, Clic3, Coch, Cog6, Cops6, Cpne2, CR974586.6, Cracdl,
Ctdsp2-ps, Ctu2, D16Ertd472e, Dact1, Dcaf13, Dcn, Ddi2, Dhps, Dhrs1, Dhrs4, Dio3, Dlk1, Dnaaf5, Dnai3, Dock1, Drc7, Dusp1, Dvl3, Dyrk2, Ebf2, Ecel1, Eif4ebp2, Eif6, Elmo2, Eomes,
Erbb3, Eya4, Fbxl5, Fbxw9, Fggy, Foxn3, Fscn1, Galk1, Gfus, Gjc2, Glod4, Gm10241, Gm10250, Gm12161, Gm12447, Gm12715, Gm14046, Gm14117, Gm14150, Gm14308, Gm15542, Gm17538, Gm19680, Gm20431, GM20499,
GM26602, Gm28036, Gm4767, Gm5403, Gm6375, Gm6505, Gm7964, Gm8203, Gm8707, Gm9762, Gpam, Gpc4, Gpr17, Gpr37, Grm3, Gucy2g, Gvin2, H2bc12, Hipk2, Hspa14, Ift57, Igsf10, Il4ra, Impdh2-ps, Iqschfp,
Isl1, Isoc1, Jam3, Jmjd7, Kcnk9, Kirrel3, Klf5, Klhl40, Klk6, Lars2, Lhb, Lonrf3, Lrmda, Lrrc61, Ltv1, Lum, Map2k5, Map4k5, Matn4, Mcam, Mcm6, Med18, Msln, Mag, Myrf,
Ndn, Nek5, Nol9, Nr4a1, Nt5c1a, Nudt15, Nup62, Odc1, Oip5, Olfm4, Olfml1, Or52a24, Osbpl10, P2rx1, Pakap, Parpbp, Pcid2, Pde11a, Penk, Pex5l, Pex7, Pkn1, Plcxd3, Pm20d2, Poc5,
Ppara, Ppcs, Ppfibp1, Ppp1cb, Ppp4r1, Preb, Prkd1, Prmt1, Prmt8, Prpf38a, Psat1, Psmd7, Ptgds, Ptges3-ps, Pwwp4a, Pycr3, Rab36, Raf1, Rbm5, Relch, Rgs14, Rnf146, Rnf180, Rnf8, RP23-325D10.3,
Rrp15, Rtcb, Rtl9, Rtp1, Sae1, Sec14l4, Sec14l5, Siah3, Slc23a3, Slc25a30, Slc32a1, Smad2, Smug1, Sntb1, Snx7, Spata13, Spata18, Spata31f3, Spmip8, Sstr1, Stk17b, Stk24, Ston2, Tada1, Tdo2,
Tent2-ps1, Tlcd2, Tmem102, Tmem63a, Tnfaip6, Trafd1, Trappc2l, Trappc4, Trf, Trub2, Ttc7, Ttyh2, Txnrd1, Ugt8a, Unc5b, Uprt, Vav2, Vgll3, Vps36, Wdsub1, Xpo7, Zbed6, Zdhhc22, Zfp558, Zw10
